Organism: Homo sapiens
Source: ChEA3 benchmark signatures
Content: genes that change after knockdown of a transcription factor in a lymphoblastoid line

Genes (600):
N4BP2L2, FAAH2, SERTAD3, GGACT, AGRN, ZNF561, CETN2, RAD51B, MAGEH1, NIBAN2, CPA4, COL9A2, IFI27, XAF1, ICAM1, PKD2, MOB3A, CYTH1, CLDN15, MRPL49, PLIN2, APOL1, IFI44L, BABAM1, SLC12A6,
ANKRD29, ZNF786, TMEM185B, SUCLG2, SENP3, DHX32, C9orf85, CTSS, SLCO4C1, PLP2, SIGLEC14, PINK1, PDK3, CXCR5, UNC119, APPL1, ZNF672, MMP7, ABCA6, ATP5F1B, ZNF559, ZNF395, SH3BP1, MXI1, CHMP5,
UBA7, LRRC8B, MAPKAP1, ATP6V1E2, SNHG7, POLR2G, TNFRSF18, WT1, GNA15, EGLN1, ATP2A2, CBR4, CPT2, HYAL3, IL1B, PDLIM5, SLFN11, MPZL2, NSUN2, CERS6, KIAA1671, MRPL45, NETO2, UNC93B1, ADCY10,
TP53INP1, B4GALT5, VLDLR, C18orf54, CASP3, JAK2, ITPKA, ZNF503-AS2, CXCL8, COQ6, PARM1, AGPAT2, COQ3, SETD1A, ABITRAM, TNFRSF11B, KCTD5, CINP, ACSL3, MNX1, LMO3, RRM2B, CHKA, BDNF, MAPK6,
PRKAR1A, UBE3B, KRT18, IGFBPL1, CDK2, IFI6, TYMP, UNQ6494, HAPLN3, RNF144A, SMPD2, DHRS13, SLTM, MYRF, LAX1, ZNF2, ANXA1, BANK1, RBFA, RGS21, RPS6KB1, IL12A, LYPD6B, LTV1, GBP4,
EPSTI1, NAPB, SERPINE2, TNFRSF9, ARL5A, SYBU, CEP152, SERPINB1, RAB21, RASA1, ETV5, COG3, EOMES, GBE1, PLEKHA7, CCNY, CDIN1, GMIP, CHML, CYB5R2, EXOSC9, RPP40, ARRDC1-AS1, WDFY1, BHLHE40,
KIT, ADAM10, PLXNB1, THEM4, ELK1, INTS12, DCAF16, SDC4, HK2, SEPHS2, ALG12, METAP1D, CMPK2, IFIT5, ATP2B4, MGST1, GALE, CIITA, GALM, HERC6, KDM3B, EDRF1, GRHPR, PAN3, RFXAP,
PARP14, SLC71A2, UPB1, ACADVL, ZNF165, PARP10, AFG3L1P, AICDA, CRKL, PRDM1, RAB13, TNFSF4, DPM2, SCAF1, LNPK, CYBRD1, FERMT2, YDJC, USP3, PPM1F, HERC5, PINLYP, SMDT1, SLC7A7, FSD1L,
WDR4, TAF1B, PIK3IP1, ZNF205, ANKDD1A, FBXL20, CD226, CIMAP1B, CXCR4, INO80B, CXCR3, ARHGEF3, LY6G5C, PTPRG, HEMK2, FLOT1, NUDT22, ELK4, RAB33A, HSD17B7, CCR7, ZNF589, DNAJC27, LACTB, FSTL3,
DCXR, PLOD1, ZNF93, ZBED4, NNT, UNC50, SOCS2, SGSH, GNG8, PDE4B, TMEM135, EXOC7, PLEKHJ1, HLA-DPB2, POLR2E, FEZ2, FCRL2, CBS, SSTR2, RMDN3, MTHFD2L, CWC27, ZNF407-AS1, GPX7, AFAP1L2,
ATN1, CDKN1A, CCND1, TLCD5, JAG1, NAAA, ETFRF1, RNF138, IFIT1, MAP10, MARCKSL1, GRPEL1, EIF3M, APTX, MARF1, IFT46, SORBS2, BMF, WARS1, OSCP1, ALDOB, LINC00174, IVNS1ABP, FUT4, TPRG1,
IPO5, KIF27, GART, SMG6, BAZ1A, RWDD2B, TRMT10A, EIF4A3, DNASE1L1, LTA, SMAP2, CYC1, NDUFA10, MADD, STK39, STAT1, TNIP1, RAPGEFL1, SPCS1, A2M, MX2, ABCC1, PFKP, ADAR, TRIP10,
HEY2, RAD54B, ZBTB45, TMEM101, CCL22, MPC2, SLC39A11, PFKFB4, ARL2, HK1, RPAP1, CCND2, CYP20A1, TBL2, ID2, HAUS8, WAPL, IRAK1BP1, DDX11, EDA2R, LOC93622, ZNF324, PIM2, GPR146, S100A10,
NMT1, IRF1, TMEM277P, ITGAE, TAF1C, SPATA18, ZFP62, RECQL, LY6E, OXR1, GNPDA1, PAPSS1, TMEM260, UEVLD, BIRC5, SCARB2, CD320, FUT8, SNHG1, CEP164, ACP5, ZNF500, NOP2, GFOD2, KCNMB2,
PRRX1, MFSD6, TGFBI, TRAF1, SPACA9, CLYBL, MKNK2, PFKFB3, KCNMB1, TCF12, OAS2, FGD2, HNRNPA1, IPCEF1, LRTOMT, CCDC27, YIPF2, ZNF333, TMTC4, RASGRP1, PARP12, SRSF1, BRD2, TXNDC15, ELMO1,
FOSL1, ZBTB46, GATAD1, ACKR3, BASP1, PGK1, IRF7, RNF216P1, GZMB, TMEM126B, RIPOR2, IL13RA1, LRRC26, NIM1K, SLC25A13, DOK4, CCDC106, IL18R1, GLDC, BCS1L, SAMD9, CNOT3, XPNPEP1, ZBTB26, FMO6P,
ARHGEF19, ZBTB11, CNOT8, EIF2AK2, SLC25A28, TRMT2A, DDX60, SH3YL1, DGKQ, MIPEP, GRM8, TMCO6, CLK3, IRF5, EIF3B, BRWD3, BIRC3, LTBR, ZNF280C, AGPAT5, SAMD9L, MED4, DUSP12, MGMT, OASL,
C2orf15, CD1C, GLUD1, EBI3, SHFL, ADO, SFXN3, HLA-A, SPATS2L, SLC2A14, FNBP4, ABCD3, ISG15, ACTR6, FRAT2, RAD51C, EPOP, AHR, ZSCAN26, SNX5, CATSPER2, ZNF701, C1RL-AS1, ALOX5AP, PRL,
FAM120C, LYLDT1, SLC35G2, ADIRF, ELAVL1, CAVIN3, ZNF671, TLR7, SNHG32, SH2D1A, HMHB1, ACKR1, RAPGEF2, NT5C3B, ZFP90, DBNDD1, OSGEPL1, CYB5R1, HERC3, AATF, PHLPP1, VGLL4, NPL, PTPN23, ZMYM1,
CHCHD6, MAGED2, ASB2, POP4, TYMSOS, ZNF607, VAMP1, LGALS1, SLAMF6, DUSP15, UPF2, MAP7D2, ALOX5, CGAS, DRAP1, KCNMB4, CTBP1, RBCK1, KANSL3, GIMAP6, SLC10A7, NLE1, STAMBPL1, CTRL, CCR2,
FGR, TRIM21, UHRF2, ITK, VWCE, NPAT, ARHGAP23, DEXI, S100A4, LINC00158, GFOD3P, NCEH1, IFI44, LRFN4, AHCYL2, IKBIP, RASSF2, SAT1, IRF2BP2, OGDH, LCK, ADCY6, KAT5, RCBTB1, TRIM26,
CCL17, FOXJ3, DLX1, CDK6, UBE2E2, CLK4, D2HGDH, RNF187, C19orf48P, SBNO1, WDR89, ATP6V0E2, CAPRIN1, PEX11G, RIOK3, EIF4ENIF1, DUSP4, CCN2, MPPE1, TSPAN5, LOC100506548, H3C7, NDC1, BOK, ISG20,
CHEK1, IL32, SENP2, CLDN12, POLA1, PUM2, SDR42E1, AARS1, REEP3, CEACAM21, IFIT3, P2RY12, LHX2, IRAK1, SERPINB9, PKM, ZNF79, HSPA4L, CD83, GABARAPL2, TMEM183A, PARS2, CRTC3, RASSF4, ZNF274,
TBC1D10C, TMEM158, NXPE3, CEP135, RLN1, TRAF3IP2, STK35, IFRD1, TRANK1, PPP1CB, ENTHD1, BCAS4, AAR2, BCAT1, SLC44A4, ANKRD22, GATM, PHB2, SHISA5, LYAR, REV3L, SOCS7, FHL2, PIWIL4, FOXA3

Experiment: IRF9
